Gene list: Balsalazide (sodium hydrate)_C-33 A
Species: Homo sapiens
Database: Harmonizome dataset Tahoe Therapeutics Tahoe 100M Perturbation Atlas
Description: Balsalazide (sodium hydrate) perturbation in C-33 A cell line (Tahoe Therapeutics)
Set type: drug perturbation
Association: gene-drug perturbation associations by differential expression of gene following drug perturbation
Measurement: gene expression by RNA-seq

Increased expression (100):
COL5A2, ADGRG6, ZNF608, UBR5, USP9X, GBE1, SEMA3D, JMJD1C, DST, VCL, ERO1A, KMT2C, CABIN1, EGLN1, SYNE2, KMT2E, NALF1, TOX, EEF2, SHROOM3, SOX5, MLLT10, STAT1, ARID2, PCBP2,
NFIA, EEF1A1, PDE4D, YAP1, OGA, MED13L, EIF2AK2, MKI67, DNAJC1, ERBB4, LRBA, PHLPP1, RBPJ, FBXL7, NGLY1, TOP2A, RAPGEF2, QKI, CHD7, PHF21A, ZNF292, XPO1, USP34, P4HA1, SERTAD2,
GSK3B, SRPK2, EFNA5, SEMA3C, PUM2, RHOA, AKT3, NEDD4L, MAP3K14, ARHGEF12, CENPF, TTC3, NFAT5, NFIB, UBR4, NCKAP1, DYRK1A, SPTAN1, RERE, PDS5B, MBD5, EIF4G2, RIGI, BCAS3, SRRM2,
FERMT2, TJP1, UBA6, KDM3A, ZNF638, MED13, SETD5, ATRN, CDC73, NUP58, HELZ, KIF1B, PBX3, DENND5A, PCM1, ATXN7, HACE1, HUWE1, ADAR, BMPR1A, AUTS2, PICALM, USP32, RALGAPA1, ESYT2

Decreased expression (100):
GAPDH, SLIT2, NPAS3, HSP90AA1, HSP90B1, RPL11, CTNNA2, CTNNA3, HSPA5, RPS8, RPS21, PTMA, SCD, RPS24, TMSB10, TENM3, RPS6, RPLP1, HSPD1, NR5A2, RCC1, RPL26, ACTG1, RPLP2, RPL31,
RPL34, NAP1L1, HMGA1, RPL37A, TPT1, HMGB1, ARHGAP32, RSL1D1, RPL27A, RPL9, SOX4, RPS29, RAD51B, RPL35A, RPL23, MTHFD1L, RPL18, RPL28, RPL12, RPL13A, RPS27A, PRICKLE1, OSBPL10, KPNB1, RPS12,
LDHA, RPL37, APBB2, RPS11, TOM1L2, RPS25, RPLP0, HSP90AB1, RPS19, ZCCHC7, GNAS, DENND1A, RPL7A, RPL36A, VPS13A, CADM2, RPS5, RPL36, RPL19, PFN1, RPS15, RPL38, AGAP1, DDX5, RPL17-C18orf32,
ITSN1, SOX2, PTPRG, ACACA, RPS28, TAS2R14, ATP9A, EIF4A1, IARS1, LARS1, TBC1D22A, RPS20, ASH1L, RPL8, RPS10, CCT6A, PARD3, CCSER1, CCDC138, MYL12B, RPL35, RPL32, RPS3, RPS13, TMEM178B
